Organism: Homo sapiens
Source: Enrichr library Gene Perturbations from GEO
Set type: genes differentially expressed after knockdown, knockout, mutation or overexpression of the named gene
Resource: http://www.ncbi.nlm.nih.gov/geo/

Up-regulated or higher (260):
PLCL2, CATSPER1, CMBL, EDA2R, VAT1L, LOC283070, SAT2, GRAMD4, EMX2, GRAMD2B, DNAJC12, CALCOCO1, MIMS2, SNPH, CHGB, FOXF1, SLC6A3, TM6SF1, KLHL21, PTGFRN, AKAP1, BGN, LYN, SPIRE1, BMP2,
LOC101926963, SGSH, CORO2B, GARIN5A, MARCHF4, FTH1P3, DLG4, DMAC1, CDC42EP5, MKX, CHST7, CYP51A1, ITGA2, PGF, DLC1, EFNB1, TRIM51, TEX10, SIGLEC14, APOBEC3C, NRP1, USP36, RASA3, SLC30A3, NUPR1,
FTH1, HTRA1, FAM162A, LPXN, GPSM3, PCYOX1L, DUSP8, GMFG, TCN2, RBBP8NL, GPAT3, RNA28S5, VEGFC, GNG4, ARMCX1, TM4SF18, CPXM1, APOD, ANGPTL2, ALDOC, CTSF, CYGB, TRPC1, ZMAT3, SWT1,
ATP4A, CTHRC1, HTN3, LOC100507316, WNT10A, ABTB1, COLEC12, KISS1, ITGB2, RUNDC3B, A2M, DRAM1, ZFYVE26, ERMP1, HOXA5, IFI27L2, SLC30A2, VASH2, SLC38A6, NFYC-AS1, ZNF79, CDX2, TAMALIN, WDR26, PTPRN,
SLC47A1, FAM90A1, CDH10, PGAP4, UBE3B, UNC5B, FAS, GCNA, CIMAP1D, LINC00689, DRAM2, VHRT, ACTG2, PI3, CA4, VGLL4, MAST4, SEL1L3, COL13A1, RP1L1, ANOS1, MR1, CROT, PCSK1N, PLEKHB1,
WNT3A, NKX3-1, TNFRSF14, GABRA5, EBI3, SAG, GABBR2, KRT81, SNAP91, FGD5, CACNA2D4, SNHG5, H2BC21, KCNA5, CX3CL1, GNPTG, GNG11, C1QL2, MAPRE3, TP53TG1, MMP9, TGFA, HOXD1, CNIH3, HSD17B1,
OAF, IL32, EDNRA, ADM, PODXL2, PRKCQ, ADCY6, KLHDC8A, VCX, ITGBL1, S100P, CD93, EIF3C, ARHGEF16, NPAS2, POGLUT2, ENDOG, ZFAND1, HLA-B, FAM135B, SNN, KCNN4, TSPAN10, BTG2, PCBP3,
GCAT, LOC100129550, NAP1L5, REEP2, RGMB, CDHR1, DYNC1I1, CXXC5, MIR593, LINC02875, CLTC, FAM234B, RIN3, MAPK9, CST7, NTF3, DRAXIN, PSTPIP2, RENBP, CD70, VPS18, LMO2, CABLES2, TIGD7, LY96,
FOSL1, HOXA11-AS, VIP, LIN7A, DOCK10, CCL2, ELOVL4, AURKAP1, HLA-G, MGP, SLC16A9, DLL1, ZNF219, SNRNP200, PTF1A, SUSD6, LAMA1, GALNT14, HTN1, NPDC1, IGDCC4, EHD3, ACTA2, ANXA4, HMOX1,
PPP1R3C, PLA2G4C, SARS1, DISP2, KDSR, INSYN1, SEC24D, BEX2, LCP1, HLA-H, SCG5, CDH13, SPOCD1, MTHFD2, SNAI1, CHAC1, TMEM74B, MMP3, SLC25A34, SUGCT, MAP3K8, PAPLN, CEL, ESM1, PHLDA3,
APBA2, GDPD5, FLJ41455, TFF2, MT1G, ENG, BLACAT1, HECW2, NIPA1, MLKL

Down-regulated or lower (339):
SLC38A9, PIM1, AZIN1, COMMD8, DENND3, EID1, ITGB3BP, COL8A1, LZTFL1, LPAR5, HPF1, ATAD2, LOC729970, TUBA3D, CTSV, ALG14, TMSB15A, MIR586, RIMS2, ATPAF1, TXNDC12, MAN1A2, GNB4, TGFB2, E2F2,
SUCLA2, CENPM, UBA6, BAIAP2L1, PTBP2, SEH1L, COL3A1, MAPK1IP1L, ENO3, ATP6V1E2, ANAPC13, ADAMTS6, MIAT, CENPA, VLDLR-AS1, OXCT1, PSMA2, SKP2, UBA2, MAGEA12, MTX3, MDM4, FOXO1, TMEM123, DNM1,
CNN2, ZBTB41, HNRNPA1, TUBA3C, CCN1, C9orf40, CDC42SE2, SHOC1, SERBP1, ARHGAP33, AP5M1, GFI1, CMKLR2, NFIB, HECTD2, TGIF2, CCL20, LINC03124, USP53, CIDEC, NLGN1, NES, FSTL1, CACUL1, SHLD2,
OR7A5, SPAG5, RNF103, MICAL2, ZSCAN5A, MACO1, FNDC3B, ANKRD13A, ATP6V0A2, CDC25C, KLHL4, USP37, KPNA5, SNAI2, SFN, ASPM, PID1, SRR, ERVMER34-1, R3HDML, HEXA-AS1, TASP1, PBK, LOC727924, ANAPC7,
SLFN12, KRTAP13-2, BTD, GPC5, NR2C2, COX7A2, CCDC88A, SELENOI, ST6GALNAC5, MOXD1, PAFAH1B1, CCDC24, KCNB1, SLC44A3, GNG10, MEX3B, RAP2A, TEDC2, TRIB1, GINM1, PGBD1, TUBA3E, ZBTB38, PLK4, POLR2J,
GSTM4, ARHGEF40, EIF4H, MOB3B, APOLD1, CASTOR1, PDE6D, EMG1, CDH12, KIAA1210, FTO, ELL2, GLRX, ATP1A1-AS1, TLCD4, SLC37A4, KLHL8, CPSF6, OR4N2, CDC42EP3, PDLIM1, RRM2, ELAVL2, TIFA, CCP110,
CPT2, AHI1, HAPLN1, COBL, AEBP2, ATP2B1-AS1, ITPR3, ST3GAL6, SNORD96A, NELL2, PM20D2, LSM14A, SESN3, TMTC3, NAB2, CNOT6, ENPP4, CMTM6, PPAT, WNT5A, IQCK, CHRNB1, ABHD3, SERTAD4, TGFB1I1,
SCARNA23, ZNF91, SVBP, KIF24, EIF2S2, ZCWPW1, CENPN, ADGRG2, LIN28B, TMEM14A, ALKBH8, CXADR, NINJ2, CDK6, ART3, SH3RF1, P3H2, FMO5, LINGO2, KIF14, HEG1, C1QTNF3, C2CD5, RIPOR2, TMEM43,
ZNF662, SYNPO2L, ALCAM, TXNL4A, ENPP5, BROX, TENT5B, VBP1, SNORD17, CMTR1, PLCE1, KLF9, H4C3, CDKAL1, SNORD16, TMEM100, PRR16, ZC3H12C, SDC2, FKBP3, AFAP1L1, OGG1, PPP1CB, SP110, RNASE4,
SLC2A4RG, SNAPC2, FERMT2, VPS36, CNTNAP2, SOX2, LANCL1, TUSC3, TRA2A, SLC2A14, FZD3, SYNJ2BP, CASD1, GOLM2, SCHIP1, ATP2B4, NAALAD2, FHL1, DUT, OTUD6B, NDFIP2, FAR1, TICAM2, SCX, VAMP3,
CUEDC1, KIF20A, JAZF1, CENPK, RAB17, CCDC74A, IMPA2, CENPU, JAM2, VTA1, SNAP25, CDCA3, NECAP2, DONSON, RRM1, CALU, KRT75, ARHGAP28, ANKRD46, CLIC3, HYLS1, LRATD2, ZXDB, UBE2C, EXOC5,
ST13, LRRC8A, PDLIM7, BRCA1, DYNC2I1, HSP90AB1, RNF182, SLC25A18, NCAM2, LRP8, ZNF438, GPR137C, PSRC1, IGFL1, LMCD1, LEPROTL1, ZNF558, ANKRD12, H2AZ2, POLQ, COQ10B, DARS2, FAM76B, PCNX4, ZNF655,
ARID5B, SEMA6A, MFSD6, NREP, RMI2, SRSF7, MDFIC, CCDC62, YBX2, PLEKHA7, ATP10B, HAT1, LHX4, METTL2A, WBP1L, MSMO1, MXD3, TRIL, OSTM1, TNNT2, KNSTRN, ZSCAN16, MATN3, REEP3, SLN,
MIR1228, PLS1, C5orf24, CCDC152, CCDC3, SPINK13, PMP22, RAB8B, BNC2, EXPH5, NAB1, PRR11, COL4A4, MITD1

Gene set: TGFB1I1 KD human GSE46448 sample 1212
Study: GSE46448
